Gene list: 28d DTL
Species: Rattus norvegicus
Database: Enrichr library TG GATES 2020
Set type: genes differentially expressed in rat or human cells and tissues after a compound
Resource: https://toxico.nibiohn.go.jp/english/

Genes (291):
Abcb1a, Abhd11, Ablim3, Acot4, Acsm5, Adam11, Adam8, Aen, Agpat3, Akr1d1, Akr7a3, Aldh1a1, Aldh1b1, Anxa7, Apex1, Apoa4, Arhgef28, Arid4a, Armc9, Arsb, Asns, Atp2a2, Atp5if1, Atp6v1d, Atxn1l,
Atxn7l1, Bbs2, Bcl2l11, Bkgd, Bmf, Bmpr2, Bola3, Ca2, Casp3, Ccng1, Cd46, Cdh2, Cdk13, Cdkn1a, Cep152, Chka, Chmp4c, Chpf, Cldn10, Cpd, Cpt2, Crat, Cryl1, Csrp1, Cstf3,
Ctps1, Cxhxorf38, Cyfip2, Cyp17a1, Cyp1a1, Cyp1a2, Cyp2j3, Cyp3a9, Cyp4a3, Cyria, Cystm1, Dact2, Ddx6, Ddx60, Dipk2a, Dnajc12, Dnlz, Dph3, Dus1l, Echdc1, Eci1, Efhd1, Elovl6, Emc6, Eml4,
Enc1, Entpd5, Ephx1, Ergic2, Erp29, Ethe1, Fam117b, Fam13c, Fbxl17l1, Fbxo46, Fgl2, Fitm2, Fkbp11, Foxh1, Gar1, Gas5, Gch1, Gclc, Gdf15, Get1, Glrx, Glrx3, Glyctk, Gmfb, Golim4,
Gosr2, Gpatch4, Gsta3, Gstm3, Gtf2h1, Gulo, H2al2l, Hhex, Hnrnpu, Hpse, Hsd17b2, Hsdl2, Hsf2, Hspa5, Htatip2, Hyou1, Icoslg, Ifit3, Igf2bp3, Igtp, Il1a, Irak1, Isyna1, Itga5, Itgae,
Itgb5, Jam2, Jam3, Kcnj15, Kdm8, Kiaa0040, Lama5, Lgals8, Lig3, LOC100910237, LOC100911221, LOC102551211, LOC102553824, Lrp3, Lrrfip1, Lrrn4, Ltc4s, Ly75, Lyrm9, Macrod1, Marcks, Mat2a, Mcm10, Mdm2, Mdm4,
Me1, Mgat2, Mgmt, Mgst2, Mical2, Mix23, Mlec, Mmp14, Mpdz, Mphosph8, Mrnip, Mrpl17, Mrps34, Mtcl2, Mtmr7, Mtss1, Mybl1, Naa10, Ndufaf4, Nhej1, Nherf1, Nim1k, Nipal2, Nme1, Nme2,
Nop58, Npas2, Nqo1, Nrcam, Nrep, Nrg1, Nucb2, Nup54, Onecut2, Ormdl3, Palmd, Parp14, Pcif1, Pck2, Pcsk6, Pdia4, Peli2, Pex39, Phlda2, Pi4k2b, Pja2, Pklr, Pla2g12a, Plcxd2, Pno1,
Pnrc1, Poc1b, Pold2, Poteml2, Ppil3, Prrc1, Prss32, Ptprs, Pum1, R3hdm2, Rab27a, Rad23a, Rad23b, Rad52, Rcan1, Reep5, Reep6, Rexo2, Ripk2, RT1-CE5, RT1-S3, S1pr1, S1pr2, Scd, Sdr42e1,
Sds, Sec11c, Sec31a, Setd5, Sez6, Shf, Shld2, Slc16a6, Slc17a3, Slc25a12, Slc29a1, Slc2a5, Slc34a2, Slc35e3, Slc37a4, Slco1a6, Smc6, Smoc1, Snrpd3, Socs2, Spag9, Spin2b, Sptbn2, Srxn1, Ssr1,
Ssr3, Ssr4, St6galnac3, Stat3, Sulf2, Synm, Sytl4, Tardbp, Tatdn3, Tbc1d10a, Tbc1d9, Tbl1x, Tcf7l2, Thyn1, Timm10b, Timm9, Tinf2, Tkfc, Tmed3, Tmem248, Tmem97, Tnpo1, Tnrc6a, Tom1l2, Traf6,
Tsr1, Txndc5, Txnrd1, Tyms, Ube2h, Ugt2b1, Ugt2b34l1, Usp7, Vav2, Vnn1, Vxn, Wdr46, Xpnpep2, Ypel2, Zfpm1, Znhit6
